Atropine-94 mg/kg in Water-Rat-Liver-1d
Rattus norvegicus, Enrichr library DrugMatrix

Set type: genes differentially expressed in rat or human cells and tissues after a compound
Resource: https://ntp.niehs.nih.gov/drugmatrix/

Up-regulated or higher (319):
Abcb6, Abhd14b, Acaa1b, Acaa2, Acadvl, Acsl4, Adamts1, Adh1c, Adh4, Adora1, Agxt2, Akr1a1, Akr1c14, Akr1d1, Akr7a3, Alad, Alb, Amfr, Anapc2, Ap2m1, Apoa2, Apoe, ARD1, Arf4, Arf5,
Arg1, Arl1, Asgr2, Tat, Atp5mc2, Baat, Babam2, Banf1, Bpnt1, Bri3, Bsg, Btf3, C1qbp, C5h1orf210, C9, Ca3, Cavin3, Ccdc47, Cd302, Cdh1, Cept1, Ces1c, Ces1e, Churc1, Ciapin1,
Cisd1, Cisd3, Clk4, Clpp, Cnn3, Comtd1, Copb2, Cox14, Cox19, Cox7a2l, Cpn1, Cpt1a, Creg1, Csde1, Cstb, Ctsl, Cyb5a, Cyp2a2, Cyp2e1, Cyp7a1, Dao, Dcn, Decr1, Dhrs1, Dnajc15,
Uox, Dph3, Dpp4, Dpyd, Dpys, Eef1b2, Eif2s1, Eif2s2, Eif3g, Eif4a1, Eif4ebp1, Eif5, Ephx1, Ephx2, Fam162a, Fam98a, Fbxo21, Fcf1, Fcgrt, Fcna, Fdx2, Fkbp11, Fkbp1a, Fmo1, Fmo5,
Ftcd, Furin, Gars1, Gc, Gclc, Gclm, Gemin6, Gk, Glyatl2, Gpat4, Grpel1, Gsr, Gss, Gsta2, Gstm1, Gsta3, Gstp1, Gstt3, Gtf2b, Haao, Hacl1, Hadh, Hadhb, Hcfc1r1, Herpud1, Hmox1,
Hpn, Hprt1, Hsd17b2, Hspa8, Hspb8, Hspe1, Iah1, Id3, Igfbp2, Ipo7, Itga7, Jade1, Jtb, Kgd4, Khk, Klc4, Klf15, Lamp1, Lamtor1, Larp4b, Lgals8, Lrpap1, Lsr, Lurap1l, Macrod1,
Manbal, Mat1a, Mat2b, Mbl1, Mcrip2, Mdh2, Mgmt, Mgst1, Mif, Mpst, Mrpl16, Mrpl17, Mrpl18, Mrpl28, Mrpl30, Mrpl9, Mrps24, Mrps25, Msrb1, Mtarc1, Mtarc2, Mvk, Naxe, Ncl-ps1, Ndufb8,
Nedd8, Nipsnap1, Npc2, Nqo1, Nsa2, Nsun2, Oas1k, Osbpl9, Pbld1, Pck1, Pdcd2, Pebp1, Pemt, Pgam1, Pgrmc1, Plcg1, Pnpt1, Pold4, Polr1h, Polr2i, Ppa1, Ppie, Ppp1ca, Ppp1cc, Prkd3,
Proc, Prodh1, Prodh2, Prph, Prps1, Psma2, Psma4, Psma5, Psma6, Psmb10, Psmb3, Psmb7, Psmc2, Psmc4, Psmd12, Psmd13, Psmd3, Psmd6, Psme1, Psme2, Psmg1, Puf60, Rab11a, Rab17, Rab29,
Rack1, Rcl1, Reep6, Retsat, Rexo2, RGD1561181, RGD1563521, RGD1564906, Rheb, Rnf114, Rnf139, Rpl23, Rpl32, Rpl39, Rps10, Rps15, Rps17, Rps3a, Rps6, Rpsa, Samm50, Sars1, Scarb1, Sdc2, Sdf2l1,
Sec11a, Selenbp1, Serpina10, Serpind1, Sf3b2, Shmt2, Slc10a1, Slc22a1, Slc22a18, Slc22a7, Slc25a33, Slc27a2, Slc38a3, Slco2b1, Smad5, Sod1, Srsf5, Stat2, Stau1, Stbd1, Stmp1, Sub1, Sult1a1, Sult1b1, Sult2a1,
Swi5, Tarbp2, Tbca, Tcp1, Tent2, Tfrc, Timcc, Timm10, Timm13, Tmem126a, Tmem147, Tmem14c, Tmem223, Tmem256, Tmem97, Tmt1a, Tnfrsf1a, Trappc6a, Tsku, Tst, Tuba1b, Txn1, Tyrobp, Ube2b, Ubl4a,
Ubqln1, Ufsp2, Ugdh, UGT1A6, Ugt2b15, Unc50, Ung, Uqcc2, Uso1, Usp18, Usp3, Usp5, Vim, Wdr12, Yrdc, Ywhag, Ywhah, Zeb1

Down-regulated or lower (281):
Aadat, Abcc2, Abhd2, Acad8, Acat1, Acly, Acsl1, Acsl3, Acss2, Adipor2, Adora3, Adtrp, Agt, Aif1, Akap4, Aldh3a2, Aldh6a1, Anapc5, Ang, Ankrd13c, Apcs, Apoa1, Apoa5, Apoc1, As3mt,
Asgr1, Asic3, Atp5f1a, Atp5mc3, Atp5mf, Atp5pb, Atp6ap2, Avpr1a, Azgp1, Bckdhb, Bkgd, C10h5orf15, C1s, C2, C3, C4bpa, C4bpb, C5l1, Calm2, Canx, Capn15, Carhsp1, Ccl6, Cd63, Cd74,
Cdc50a, Cdo1, Cebpa, Cela1, CES5, Cfi, Chchd3, Chmp5, Chpt1, Cideb, Clta, Cmpk1, Comt, Cops2, Cops9, Cp, Cpb2, Crem, Crot, Csad, Csrp1, Cth, Ctsc, Cxcl12, Cxxc5,
Cycs, Cyp1a2, Cyp2c11, Cyp2c22, Cyp3a18, Cyp3a23-3a1, Ddc, Dgat2, Dhtkd1, Dio1, Dmgdh, Dpagt1, Dstn, Dus1l, Dynlt3, Ebp, Ece1, Echs1, Eci3, Egfr, Ei24, Enpp3, Esd, Etfb, Ethe1,
Fabp1, Fabp7, Fads1, Fads2, Fah, Fahd2a, Fasn, Fbp1, Fbxw5, Fetub, Fgb, Fmo3, Fth1, Fyttd1, G6pc1, Gamt, Gbe1, Gckr, Gdi2, Ghdc, Glod5, Grhpr, Hao2, Hibadh, Hnrnpm,
Hrg, Hsbp1, Hsd17b6, HSD3B, Hsd3b7, Hspa5, Ibsp, Icam1, Insig2, Isca2, Itih3, Itih4, Kank1, Katnbl1, Kcna2, Kdelr2, Kynu, Lamp2, Laptm4b, Lcat, Ldha, Ldhal1, Lipc, Lman1, Ltap1,
Lypla1, Magt1, Manf, Map2k5, Mgat4b, Mpc1, Mrps16, Mrps23, Mrps5, Mst1, Mxd4, Myh9, Naxd, Ndfip1, Ndufa3, Nfatc4, Nfe2l2, Nipsnap3a, Nit2, Nlgn2, Nme2, Nnt, Nrep, Nsdhl, Nt5e,
Oaf, Os9, Osgin1, Otc, P4hb, Pabir1, Pacc1, Park7, Pcbp1, Pdia4, Peli1, Perp, Pgap6, Pgk1, Pgrmc2, Pigr, Pklr, Plg, Plpp3, Pon1, Pon2, Popdc2, Ppdpf, Ppp1r3c, Pttg1ip,
Pxmp2, Rab5if, Rai14, Rarres2, Rbm39, Rbm8a, Rbp1, RGD1309362, RGD1565157, Rida, Rnase4, Rnaset2, Rnf130, Rpl10, Rpl12, RT1-Da, Scp2, Sdf4, Sdhb, Sec11c, Sec22b, Secisbp2l, Selenof, Serpina11, Serpina3c,
Serpina3m, Serpina3n, Serping1, Slc25a30, Slc34a2, Slco1a1, Smpdl3a, Sparc, Sqor, Srd5a1, Ssr3, St3gal6, Stac3, Stard10, Stmn1, Stt3b, SULT1C1, Sult1e1, Sumo3, Sypl1, Tacr1, Tagln2, Taldo1, Tars1, Tgoln2,
Tm4sf4, Tmbim6, Tmed10, Tmed2, Tmed9, Tmem11, Tmem176a, Tmem183a, Tmem205, Tollip, Tpt1, Tram1, Tsc22d1, Tspan12, Ttn, Ugp2, Upb1, Uqcrc2, Uqcrh, Vdac3, Vegfa, Vkorc1, Vps51, Vrk3, Vtn,
Wbp1l, Ybx1, Zfand6, Zfp36l1, Zfyve21, Znrf1
